# MGS103 Murine quad FOXO1 v ctl PMID 15272020

Organism: Mus musculus
Source: Enrichr library SysMyo Muscle Gene Sets
Set type: genes differentially expressed in disease samples or models against controls
Resource: http://sys-myo.rhcloud.com/

Down-regulated or lower (18):
Aldh1a1 Aqp4 Camk2b Ckmt2 Frat2 Igfbp5 Kcna7 Myh7 Myl2 Nrep Pla2g7 Snta1 Tfrc Tnnc1 Tnni1 Tnnt1 Tpm3 Ube2e1

Study: PMID:15272020
